Organism: Homo sapiens
Source: Enrichr library LINCS L1000 Chem Pert
Set type: genes differentially expressed after treatment with a drug or compound
Resource: https://clue.io/

Up-regulated or higher (60):
ERLIN1, HOMER2, PRLH, NRG1, TADA3, TANK, ABAT, ANK1, DTL, CASKIN2, APAF1, PTK2B, AKAP9, IBTK, POLD4, ITGB3, HMOX1, CRBN, IGHM, IPO7, CAPRIN1, PKLR, ATG4B, BSPRY, AASS,
NOTCH1, VCL, SOX11, SYNGR3, TRPM3, ABR, AMZ2, AKAP8L, NREP, PHGDH, PPAN, ZNF586, DICER1, PYCR1, ADSS2, RPA1, NR3C1, KLHL21, P4HA2, IL17RC, CMAS, AKR1C3, NPEPL1, RGS9, CLEC16A,
CDHR1, HSP90B1, PIP4K2C, ALDH18A1, ERG, ATP6V1E1, RITA1, EP300, UGT8, SMC1A

Down-regulated or lower (38):
ACSBG1, ADAMTS7, ADGRB1, ALPL, ANO10, ARID5B, ASMT, ATF1, ATF4, AURKA, B4GALT1, BAHD1, BBS10, BHLHE40, BNIP3, BTBD7, CALHM2, CALM1, CARMIL1, CASP10, CLN3, CPNE6, DDX3X, EPB41L2, ESYT1,
F11R, FRMD8, FXYD6, HNRNPH3, INTS3, LYRM1, MAPKAPK2, MTERF3, NOS3, PHKB, RBM6, RECK, TARBP1

Gene set: CPC013 PC3 6H-btb06091sc-10.0
